Gene set: CPC012 NEU 24H-vu0418946-2-10.0
Species: Homo sapiens
Database: Enrichr library LINCS L1000 Chem Pert
Set type: genes differentially expressed after treatment with a drug or compound
Resource: https://clue.io/

Up-regulated or higher (120):
RHOV, DENR, CALM1, PWP1, AOX1, ADCYAP1, PLCE1, BZW1, CYP2W1, AK2, ABHD5, CLDN7, SLC2A6, APC2, RNF34, ARIH2, LDB3, RAP1GAP, DCK, PPP1R17, ZNHIT2, KLHL21, BIRC2, HEMK1, RNF167,
ZSCAN12, KNL1, SDHB, IGFBP1, CEP164, DDX19A, ABCA4, UTP25, ANO1, NPHS2, ATRX, FOXG1, FLJ42627, GRN, ACVR1, GRM8, DPM2, ARHGAP35, ASGR2, APEH, ERAP1, CTF1, GCAT, EPHX2, ADCY2,
CSHL1, CLPP, SHTN1, ASMTL, DFFB, HCG4B, COMT, CTRB2, GTF2H3, INVS, GTPBP1, ANKRD12, CETN1, C19orf53, MTCL1, DNAAF2, ERLIN1, NPM3, GYS1, NKAPD1, NPM1, EIF3A, CRY2, CLN5, CD300A,
LAMB4, CDKN2D, CAST, DPYSL4, CYP2R1, NPHS1, CDHR1, CEP68, CFH, NUDT21, OTOF, AKT1, THRA, JAK3, PRSS23, ADAMTS8, CLMN, JPT2, TNFRSF11B, RPP38, ARF6, GPATCH8, PAX4, RHO, ADH5,
ZNF589, ASAP2, RBM15B, ATOSB, AP2S1, GLP1R, EDDM3B, SGF29, APBB2, EPS8L2, KCNJ12, PRL, IER3, CCDC181, AKR1C1, ERAL1, ANO2, ZNF783, DNPH1, CGGBP1

Down-regulated or lower (62):
GABRR2, IPO7, STAT5B, ATAD2, COX7A2, KLHL35, IMPDH1, KCNK15, LONRF3, RPL39L, LSR, DSP, AP3S2, APOF, ANO3, ADAM22, TJP1, DUSP7, MYL9, CRK, FRMPD4, EVA1B, BAD, CDC16, ZNF821,
PRDM16, CDKN2A, ASMTL-AS1, RETREG2, GGCX, FAM184A, DLEC1, PRR14, HIC2, PRDM10, NCAPD2, ELK4, DCC, BLCAP, PLS1, GNA11, ATP7A, LGI2, ALPG, NALF2, PTPRF, CA5BP1, PRR16, EXT1, ATP2B2,
ARAP2, AFM, APRT, CAPN10, CHD3, CLPX, LHX2, ALDH7A1, LGR4, TAPT1, EHD4, TPK1
